Organism: Homo sapiens
Source: Enrichr library LINCS L1000 Chem Pert
Set type: genes differentially expressed after treatment with a drug or compound
Resource: https://clue.io/

Up-regulated or higher (80):
- CROCC (ciliary rootlet coiled-coil, rootletin)
- C5 (complement C5)
- ATP11B (ATPase phospholipid transporting 11B (putative))
- DBH (dopamine beta-hydroxylase)
- ERLIN1 (ER lipid raft associated 1)
- HDLBP (high density lipoprotein binding protein)
- AURKA (aurora kinase A)
- CD84 (CD84 molecule)
- LARP1 (La ribonucleoprotein 1, translational regulator)
- CDHR1 (cadherin related family member 1)
- HLTF (helicase like transcription factor)
- HSD17B12 (hydroxysteroid 17-beta dehydrogenase 12)
- NR0B1 (nuclear receptor subfamily 0 group B member 1)
- ATPAF2 (ATP synthase mitochondrial F1 complex assembly factor 2)
- SLC27A3 (solute carrier family 27 member 3)
- RAP2A (RAP2A, member of RAS oncogene family)
- LYRM1 (LYR motif containing 1)
- CAPZA2 (capping actin protein of muscle Z-line subunit alpha 2)
- HEBP1 (heme binding protein 1)
- BAP1 (BRCA1 associated deubiquitinase 1)
- HFE (homeostatic iron regulator)
- AMZ2 (archaelysin family metallopeptidase 2)
- EML3 (EMAP like 3)
- PTK2B (protein tyrosine kinase 2 beta)
- COPS7A (COP9 signalosome subunit 7A)
- HCG4B (HLA complex group 4B)
- PTPRF (protein tyrosine phosphatase receptor type F)
- DNAH17 (dynein axonemal heavy chain 17)
- HSP90B1 (heat shock protein 90 beta family member 1)
- ASB4 (ankyrin repeat and SOCS box containing 4)
- ELK4 (ETS transcription factor ELK4)
- ASRGL1 (asparaginase and isoaspartyl peptidase 1)
- ERAP1 (endoplasmic reticulum aminopeptidase 1)
- AKAP13 (A-kinase anchoring protein 13)
- KSR1 (kinase suppressor of ras 1)
- NR0B2 (nuclear receptor subfamily 0 group B member 2)
- ITCH (itchy E3 ubiquitin protein ligase)
- ATP5MG (ATP synthase membrane subunit g)
- CAT (catalase)
- CENPN (centromere protein N)
- KCND3 (potassium voltage-gated channel subfamily D member 3)
- PHGDH (phosphoglycerate dehydrogenase)
- HNF4A (hepatocyte nuclear factor 4 alpha)
- CALU (calumenin)
- ABI2 (abl interactor 2)
- ENSA (endosulfine alpha)
- NREP (neuronal regeneration related protein)
- SLC5A6 (solute carrier family 5 member 6)
- TBC1D1 (TBC1 domain family member 1)
- DICER1 (dicer 1, ribonuclease III)
- LINC00115 (long independently transcribed non-coding RNA 115)
- DNAI2 (dynein axonemal intermediate chain 2)
- AHSA1 (activator of HSP90 ATPase activity 1)
- DSP (desmoplakin)
- RAB5A (RAB5A, member RAS oncogene family)
- ATP2B2 (ATPase plasma membrane Ca2+ transporting 2)
- CENPC (centromere protein C)
- NOX4 (NADPH oxidase 4)
- ZNF586 (zinc finger protein 586)
- LOXL1 (lysyl oxidase like 1)
- KRT5 (keratin 5)
- FBXO11 (F-box protein 11)
- ELOVL2 (ELOVL fatty acid elongase 2)
- BSPRY (B-box and SPRY domain containing)
- ABHD2 (abhydrolase domain containing 2, acylglycerol lipase)
- KIF5C (kinesin family member 5C)
- HIGD2A (HIG1 hypoxia inducible domain family member 2A)
- ESR1 (estrogen receptor 1)
- BMP7 (bone morphogenetic protein 7)
- CD81 (CD81 molecule)
- G6PC2 (glucose-6-phosphatase catalytic subunit 2)
- CLN3 (CLN3 lysosomal/endosomal transmembrane protein, battenin)
- EP300 (EP300 lysine acetyltransferase)
- ANKRD12 (ankyrin repeat domain 12)
- HLF (HLF transcription factor, PAR bZIP family member)
- NUDT7 (nudix hydrolase 7)
- MELK (maternal embryonic leucine zipper kinase)
- PMVK (phosphomevalonate kinase)
- ACO2 (aconitase 2)
- OGT (O-linked N-acetylglucosamine (GlcNAc) transferase)

Down-regulated or lower (64):
ADAR, ADCK2, ADI1, AKIRIN2-AS1, AKR1A1, ALDH7A1, AOAH, ASCL1, ATP2B1, ATP6V1D, BBIP1, BCAT1, BEX4, CACNA1I, CAPNS1, CAPRIN1, CD27, CD28, CD33, CD7, CHRNA5, CLCNKB, CLPP, COL4A3, CTNNA1,
CXCR5, DICER1, DMC1, DMP1, DRD1, EBLN2, EID1, EIF2B3, EPB41L1, FH, GATA3, GMNN, GNAT1, GP2, HBS1L, HCN2, HTR3A, IGFBP1, IL1B, IL1R1, IPO7, KIAA0509, KIR3DX1, LHFPL6, LRFN4,
NPAS2, NPM1, NRSN2, PFKL, PIGF, PTPN12, PTPRF, RUVBL1, STX4, SYTL2, TAF6, TEAD3, ZWINT, ZXDB

Set: CPC014 HEPG2 6H-s1142-10.0
